Organism: Homo sapiens
Source: Harmonizome dataset LINCS L1000 CMAP Signatures of Differentially Expressed Genes for Small Molecules
Set type: small molecule perturbation
Association: gene-small molecule associations by differential expression of gene following small molecule perturbation
Measurement: gene expression by L1000 assay

Increased expression (117):
SGK1 MAOA C3 MT1X 1060P11.3 NOL3 PRR15L IL1R1 EHD3 NRCAM CDKN1A PER1 SYBU MUC1 SDC1 RGCC MT1F ZFP36L2 S100A8 MAOB SMARCD2 ST6GAL1 ZNF589 PDK4 NNMT
PRUNE2 GADD45B FGFR2 PDLIM1 CDH1 ORM1 KCNJ16 TSPAN12 SCG2 CYP4B1 MT1M JADE2 CD163 DUSP1 ARHGDIB PPL CITED2 IGFBP5 IRAK3 CD47 RGS2 ALOX15B MT1HL1 ZBTB16 TKT
SLC38A2 SERPINA1 CRABP2 PDE4DIP NFKBIA DNAJC15 PCOLCE2 NEAT1 CDK5R1 FPR1 CEP15 KLF9 ASS1 ZFP36 SLPI MT1H NEDD9 TSC22D3 ADAMTS1 MMP7 CD9 SCNN1A MT1E FHL1 MTSS1
NCAM1 CD302 SORBS2 CPM RGS1 LOC100505650 PDZK1IP1 BCL6 PLEKHM1 DEPP1 ADGRF5 COBLL1 ITM2A MT1G SIK1 PAM TOX ESR1 CEBPD MYH11 GLUL BCHE NOTCH1 KRT19 NPTX2
NMU ID1 AOX1 FKBP5 CALML4 SLC1A1 EMP1 MYC CRYBG1 SERPINE1 DDIT4 SNAI2 CFB SRGN FAIM SLC7A7 MFAP5

Decreased expression (82):
- AK1 (adenylate kinase 1)
- AKR1C1 (aldo-keto reductase family 1 member C1)
- ALDH1A3 (aldehyde dehydrogenase 1 family member A3)
- ALDH3A1 (aldehyde dehydrogenase 3 family member A1)
- ANO1 (anoctamin 1)
- AP1S2 (adaptor related protein complex 1 subunit sigma 2)
- ARL4C (ARF like GTPase 4C)
- ARPP19 (cAMP regulated phosphoprotein 19)
- ATP2B1 (ATPase plasma membrane Ca2+ transporting 1)
- BAMBI (BMP and activin membrane bound inhibitor)
- BCLAF1 (BCL2 associated transcription factor 1)
- CBR3 (carbonyl reductase 3)
- CCL2 (C-C motif chemokine ligand 2)
- CCL5 (C-C motif chemokine ligand 5)
- CCL8 (C-C motif chemokine ligand 8)
- CHPT1 (choline phosphotransferase 1)
- CKM (creatine kinase, M-type)
- COL5A2 (collagen type V alpha 2 chain)
- CST7 (cystatin F)
- CYP1A1 (cytochrome P450 family 1 subfamily A member 1)
- CYP1B1 (cytochrome P450 family 1 subfamily B member 1)
- DCBLD2 (discoidin, CUB and LCCL domain containing 2)
- DDB2 (damage specific DNA binding protein 2)
- DKK1 (dickkopf Wnt signaling pathway inhibitor 1)
- DNAJB2 (DnaJ heat shock protein family (Hsp40) member B2)
- DUSP4 (dual specificity phosphatase 4)
- ETV1 (ETS variant transcription factor 1)
- FHL2 (four and a half LIM domains 2)
- FOLR1 (folate receptor alpha)
- FOSL1 (FOS like 1, AP-1 transcription factor subunit)
- GCLM (glutamate-cysteine ligase modifier subunit)
- GPRC5B (G protein-coupled receptor class C group 5 member B)
- GPX2 (glutathione peroxidase 2)
- GSTM3 (glutathione S-transferase mu 3)
- GZMA (granzyme A)
- HBEGF (heparin binding EGF like growth factor)
- ICAM1 (intercellular adhesion molecule 1)
- IER3 (immediate early response 3)
- LAPTM4B (lysosomal protein transmembrane 4 beta)
- LGALS3BP (galectin 3 binding protein)
- LIF (LIF interleukin 6 family cytokine)
- MACF1 (microtubule actin crosslinking factor 1)
- MAD1L1 (mitotic arrest deficient 1 like 1)
- MAPK1 (mitogen-activated protein kinase 1)
- MARCKS (myristoylated alanine rich protein kinase C substrate)
- MARCKSL1 (MARCKS like 1)
- NAV3 (neuron navigator 3)
- NFE2L2 (NFE2 like bZIP transcription factor 2)
- PENK (proenkephalin)
- PHLDA1 (pleckstrin homology like domain family A member 1)
- PJA2 (praja ring finger ubiquitin ligase 2)
- PLAU (plasminogen activator, urokinase)
- PLK2 (polo like kinase 2)
- PLP1 (proteolipid protein 1)
- PTP4A2 (protein tyrosine phosphatase 4A2)
- QKI (QKI, KH domain containing RNA binding)
- RELB (RELB proto-oncogene, NF-kB subunit)
- RGS4 (regulator of G protein signaling 4)
- S100B (S100 calcium binding protein B)
- SECISBP2L (SECIS binding protein 2 like)
- SF3B1 (splicing factor 3b subunit 1)
- SFN (stratifin)
- SLC27A2 (solute carrier family 27 member 2)
- SLC7A11 (solute carrier family 7 member 11)
- SMAD3 (SMAD family member 3)
- SOX4 (SRY-box transcription factor 4)
- SOX9 (SRY-box transcription factor 9)
- SPRY2 (sprouty RTK signaling antagonist 2)
- SQSTM1 (sequestosome 1)
- STMN1 (stathmin 1)
- TCN1 (transcobalamin 1)
- TFAP2A (transcription factor AP-2 alpha)
- TOP2A (DNA topoisomerase II alpha)
- TPM1 (tropomyosin 1)
- TXNRD1 (thioredoxin reductase 1)
- TYMS (thymidylate synthetase)
- UGDH (UDP-glucose 6-dehydrogenase)
- VCAM1 (vascular cell adhesion molecule 1)
- WARS1 (tryptophanyl-tRNA synthetase 1)
- WIF1 (Wnt inhibitory factor 1)
- WSB2 (WD repeat and SOCS box containing 2)
- YME1L1 (YME1 like 1 ATPase)

Gene list: BRD-A02180903_BETAMETHASONE_HCC515_6.0_h_10.0_um
